# Azithromycin (hydrate)_MIA PaCa-2

Organism: Homo sapiens
Source: Harmonizome dataset Tahoe Therapeutics Tahoe 100M Perturbation Atlas
Set type: drug perturbation
Association: gene-drug perturbation associations by differential expression of gene following drug perturbation
Measurement: gene expression by RNA-seq

Azithromycin (hydrate) perturbation in MIA PaCa-2 cell line (Tahoe Therapeutics)

Increased expression (100):
- MT2A (metallothionein 2A)
- RPS12 (ribosomal protein S12)
- DST (dystonin)
- NFAT5 (nuclear factor of activated T cells 5)
- TXNIP (thioredoxin interacting protein)
- CAPRIN2 (caprin family member 2)
- PSD3 (pleckstrin and Sec7 domain containing 3)
- ERRFI1 (ERBB receptor feedback inhibitor 1)
- TPT1 (tumor protein, translationally-controlled 1)
- MT1E (metallothionein 1E)
- RPS6 (ribosomal protein S6)
- RPL36 (ribosomal protein L36)
- HNRNPU (heterogeneous nuclear ribonucleoprotein U)
- WWTR1 (WW domain containing transcription regulator 1)
- TM4SF1 (transmembrane 4 L six family member 1)
- VMP1 (vacuole membrane protein 1)
- GBE1 (1,4-alpha-glucan branching enzyme 1)
- RPLP2 (ribosomal protein lateral stalk subunit P2)
- RPS3 (ribosomal protein S3)
- SQSTM1 (sequestosome 1)
- RPL26 (ribosomal protein L26)
- PTP4A2 (protein tyrosine phosphatase 4A2)
- GOLGA4 (golgin A4)
- BCAR3 (BCAR3 adaptor protein, NSP family member)
- RPS2 (ribosomal protein S2)
- RPL37A (ribosomal protein L37a)
- HSP90AB1 (heat shock protein 90 alpha family class B member 1)
- VCL (vinculin)
- RPS29 (ribosomal protein S29)
- RPS27 (ribosomal protein S27)
- BNIP3L (BCL2 interacting protein 3 like)
- SLK (STE20 like kinase)
- RPS8 (ribosomal protein S8)
- ARHGAP5 (Rho GTPase activating protein 5)
- P4HA1 (prolyl 4-hydroxylase subunit alpha 1)
- H1-0 (H1.0 linker histone)
- RPL36A (ribosomal protein L36a)
- RPS7 (ribosomal protein S7)
- RPL35 (ribosomal protein L35)
- PRELID2 (PRELI domain containing 2)
- AKAP9 (A-kinase anchoring protein 9)
- GPRC5A (G protein-coupled receptor class C group 5 member A)
- YWHAQ (tyrosine 3-monooxygenase/tryptophan 5-monooxygenase activation protein theta)
- OSBPL8 (oxysterol binding protein like 8)
- AKAP12 (A-kinase anchoring protein 12)
- ERC2 (ELKS/RAB6-interacting/CAST family member 2)
- KTN1 (kinectin 1)
- RPL31 (ribosomal protein L31)
- PDE8A (phosphodiesterase 8A)
- MINDY2 (MINDY lysine 48 deubiquitinase 2)
- HILPDA (hypoxia inducible lipid droplet associated)
- MACF1 (microtubule actin crosslinking factor 1)
- RPS23 (ribosomal protein S23)
- EIF2AK2 (eukaryotic translation initiation factor 2 alpha kinase 2)
- OPTN (optineurin)
- BIRC3 (baculoviral IAP repeat containing 3)
- GOLGB1 (golgin B1)
- GAPDH (glyceraldehyde-3-phosphate dehydrogenase)
- CEP290 (centrosomal protein 290)
- KLF6 (KLF transcription factor 6)
- SEC24A (SEC24 homolog A, COPII component)
- HERC4 (HECT and RLD domain containing E3 ubiquitin protein ligase 4)
- RPS25 (ribosomal protein S25)
- SYNE2 (spectrin repeat containing nuclear envelope protein 2)
- LRCH3 (leucine rich repeats and calponin homology domain containing 3)
- ESYT2 (extended synaptotagmin 2)
- DSCAM (DS cell adhesion molecule)
- B2M (beta-2-microglobulin)
- RPL38 (ribosomal protein L38)
- ARL4C (ARF like GTPase 4C)
- EREG (epiregulin)
- RPL28 (ribosomal protein L28)
- TMF1 (TATA element modulatory factor 1)
- NFE2L1 (NFE2 like bZIP transcription factor 1)
- MEF2A (myocyte enhancer factor 2A)
- RPS27A (ribosomal protein S27a)
- ANGPTL4 (angiopoietin like 4)
- RPS10 (ribosomal protein S10)
- NPM1 (nucleophosmin 1)
- ERC1 (ELKS/RAB6-interacting/CAST family member 1)
- FAM162A (family with sequence similarity 162 member A)
- CSMD3 (CUB and Sushi multiple domains 3)
- SET (SET nuclear proto-oncogene)
- KMT2E (lysine methyltransferase 2E (inactive))
- LYST (lysosomal trafficking regulator)
- ANKRD12 (ankyrin repeat domain 12)
- HSP90B1 (heat shock protein 90 beta family member 1)
- RAD51B (RAD51 paralog B)
- PLIN2 (perilipin 2)
- CXCL8 (C-X-C motif chemokine ligand 8)
- TPM3 (tropomyosin 3)
- XRN1 (5'-3' exoribonuclease 1)
- SLC25A37 (solute carrier family 25 member 37)
- ACAP2 (ArfGAP with coiled-coil, ankyrin repeat and PH domains 2)
- SEMA3A (semaphorin 3A)
- LRRFIP1 (LRR binding FLII interacting protein 1)
- CEP350 (centrosomal protein 350)
- RPL17-C18orf32 (RPL17-C18orf32 readthrough)
- AREG (amphiregulin)
- HADHA (hydroxyacyl-CoA dehydrogenase trifunctional multienzyme complex subunit alpha)

Decreased expression (100):
- VIM (vimentin)
- POTEF (POTE ankyrin domain family member F)
- EEF2 (eukaryotic translation elongation factor 2)
- TXNRD1 (thioredoxin reductase 1)
- PABPC1 (poly(A) binding protein cytoplasmic 1)
- LOC112694756 (uncharaterized LOC112694756)
- SRGAP1 (SLIT-ROBO Rho GTPase activating protein 1)
- SEMA3C (semaphorin 3C)
- TMSB10 (thymosin beta 10)
- CD44 (CD44 molecule (IN blood group))
- SMURF2 (SMAD specific E3 ubiquitin protein ligase 2)
- SERPINE1 (serpin family E member 1)
- SCD (stearoyl-CoA desaturase)
- PTMA (prothymosin alpha)
- SLC38A2 (solute carrier family 38 member 2)
- HSP90AA1 (heat shock protein 90 alpha family class A member 1)
- TMSB4X (thymosin beta 4 X-linked)
- APP (amyloid beta precursor protein)
- DLG1 (discs large MAGUK scaffold protein 1)
- EGR1 (early growth response 1)
- ACTG1 (actin gamma 1)
- ANXA1 (annexin A1)
- UAP1 (UDP-N-acetylglucosamine pyrophosphorylase 1)
- WARS1 (tryptophanyl-tRNA synthetase 1)
- HSPA5 (heat shock protein family A (Hsp70) member 5)
- RNF213 (ring finger protein 213)
- LDHA (lactate dehydrogenase A)
- ASAP1 (ArfGAP with SH3 domain, ankyrin repeat and PH domain 1)
- COL5A2 (collagen type V alpha 2 chain)
- RPL35A (ribosomal protein L35a)
- CFAP299 (cilia and flagella associated protein 299)
- HMGA1 (high mobility group AT-hook 1)
- EHBP1 (EH domain binding protein 1)
- TNS3 (tensin 3)
- CMIP (c-Maf inducing protein)
- PTK2 (protein tyrosine kinase 2)
- YBX1 (Y-box binding protein 1)
- TGM2 (transglutaminase 2)
- GSK3B (glycogen synthase kinase 3 beta)
- DDX60L (DExD/H-box 60 like)
- ITGB1 (integrin subunit beta 1)
- PKM (pyruvate kinase M1/2)
- CENPF (centromere protein F)
- TBL1XR1 (TBL1X/Y related 1)
- USP34 (ubiquitin specific peptidase 34)
- ZFP36L1 (ZFP36 like 1 zinc finger CCCH-type)
- SERPINA3 (serpin family A member 3)
- RIGI (RNA sensor RIG-I)
- TAPBP (TAP binding protein)
- PHLDB2 (pleckstrin homology like domain family B member 2)
- TNFRSF10D (TNF receptor superfamily member 10d)
- NF1 (neurofibromin 1)
- FTH1 (ferritin heavy chain 1)
- OLA1 (Obg like ATPase 1)
- IL1RAPL1 (interleukin 1 receptor accessory protein like 1)
- ACTN4 (actinin alpha 4)
- RASAL2 (RAS protein activator like 2)
- PRKDC (protein kinase, DNA-activated, catalytic subunit)
- RBM25 (RNA binding motif protein 25)
- ERO1A (endoplasmic reticulum oxidoreductase 1 alpha)
- EIF4A1 (eukaryotic translation initiation factor 4A1)
- RGS4 (regulator of G protein signaling 4)
- ZNFX1 (zinc finger NFX1-type containing 1)
- BSG (basigin (Ok blood group))
- IGF2BP2 (insulin like growth factor 2 mRNA binding protein 2)
- ZFAND3 (zinc finger AN1-type containing 3)
- SP100 (SP100 nuclear body protein)
- SPRY4 (sprouty RTK signaling antagonist 4)
- VDAC1 (voltage dependent anion channel 1)
- AHNAK (AHNAK nucleoprotein)
- HNRNPA2B1 (heterogeneous nuclear ribonucleoprotein A2/B1)
- RTN4 (reticulon 4)
- POLR2A (RNA polymerase II subunit A)
- PPP2R2A (protein phosphatase 2 regulatory subunit Balpha)
- PHLDA1 (pleckstrin homology like domain family A member 1)
- LMAN1 (lectin, mannose binding 1)
- RAI1 (retinoic acid induced 1)
- RRM2 (ribonucleotide reductase regulatory subunit M2)
- SLC38A1 (solute carrier family 38 member 1)
- PGK1 (phosphoglycerate kinase 1)
- ANKRD28 (ankyrin repeat domain 28)
- AFF4 (ALF transcription elongation factor 4)
- TRIO (trio Rho guanine nucleotide exchange factor)
- IGF2BP3 (insulin like growth factor 2 mRNA binding protein 3)
- MYC (MYC proto-oncogene, bHLH transcription factor)
- RPLP0 (ribosomal protein lateral stalk subunit P0)
- DENND1A (DENN domain containing 1A)
- SLC4A7 (solute carrier family 4 member 7)
- DYNC1H1 (dynein cytoplasmic 1 heavy chain 1)
- CNOT1 (CCR4-NOT transcription complex subunit 1)
- LRPPRC (leucine rich pentatricopeptide repeat containing)
- FLNB (filamin B)
- CMSS1 (cms1 ribosomal small subunit homolog)
- FUS (FUS DNA/RNA binding protein)
- SHC1 (SHC adaptor protein 1)
- ATP5F1B (ATP synthase F1 subunit beta)
- TANC2 (tetratricopeptide repeat, ankyrin repeat and coiled-coil containing 2)
- ADGRG6 (adhesion G protein-coupled receptor G6)
- TUBB4B (tubulin beta 4B class IVb)
- GNAS (GNAS complex locus)
